Organism: Homo sapiens
Source: Harmonizome dataset NIBR DRUG-seq U2OS MoA Box Gene Expression Profiles
Set type: drug perturbation
Association: gene-drug perturbation associations by differential expression of gene following drug perturbation
Measurement: gene expression by RNA-seq

Increased expression (6):
- RPS23 (ribosomal protein S23)
- RPS12 (ribosomal protein S12)
- UQCC2 (ubiquinol-cytochrome c reductase complex assembly factor 2)
- UQCRQ (ubiquinol-cytochrome c reductase complex III subunit VII)
- ELOB (elongin B)
- ATP5F1E (ATP synthase F1 subunit epsilon)

Decreased expression (3):
- LDB2 (LIM domain binding 2)
- ATXN2 (ataxin 2)
- NAA60 (N-alpha-acetyltransferase 60, NatF catalytic subunit)

Set: BF-51-OI57_1uM
Dose=1uM, Tolazamide (Novartis, 5503)
Link: https://pubchem.ncbi.nlm.nih.gov/compound/5503
